LJP005 MDAMB231 24H-XMD16-144-10
Homo sapiens, Enrichr library LINCS L1000 Chem Pert

Set type: genes differentially expressed after treatment with a drug or compound
Resource: https://clue.io/

Up-regulated or higher (85):
PI3, RYBP, G6PD, TMEM59, HMOX1, NPR3, SC5D, EIF1AY, TGFBR3, SPAG4, SULT1A1, ATP2B1, FOXO4, CYP51A1, BTG1, PIP5K1B, INSIG1, CDKN1A, CEMIP2, RABAC1, DCN, DHCR7, YPEL5, PELI1, WIPI1,
SNN, MSMO1, CETN2, TUBA1A, H2AC6, EFNA1, GPC4, GABARAPL2, GOLGB1, FDFT1, ME1, PDCD4, BSDC1, DNAJB9, FOXO3, RRAGC, HMGCR, SAT1, HBP1, LAGE3, CD59, VWA5A, IFNGR1, MAN1A1, MCOLN1,
TMT1A, PGD, TUBB2A, NSDHL, DEPP1, H1-2, KLHL24, KIF2C, IDI1, AKR1C3, CCNG2, ABHD4, BSG, SSR4, ASMTL, CCDC28A, IFITM1, SLC6A8, KRT6B, LPIN1, TFPI, CRIP1, STOM, TMEM45A, CD36,
ERBB4, POR, BNIP3L, SPTSSA, RPS4Y1, FABP4, CAMLG, COX7A1, CTSK, STXBP1

Down-regulated or lower (78):
- ABCE1 (ATP binding cassette subfamily E member 1)
- ADORA2B (adenosine A2b receptor)
- AIMP1 (aminoacyl tRNA synthetase complex interacting multifunctional protein 1)
- ALCAM (activated leukocyte cell adhesion molecule)
- ANP32E (acidic nuclear phosphoprotein 32 family member E)
- ARHGDIB (Rho GDP dissociation inhibitor beta)
- AURKA (aurora kinase A)
- AURKB (aurora kinase B)
- CCN1 (cellular communication network factor 1)
- CCND1 (cyclin D1)
- CDC45 (cell division cycle 45)
- CDC6 (cell division cycle 6)
- CDCA3 (cell division cycle associated 3)
- CDK1 (cyclin dependent kinase 1)
- CENPU (centromere protein U)
- CTPS1 (CTP synthase 1)
- CX3CR1 (C-X3-C motif chemokine receptor 1)
- DEK (DEK proto-oncogene)
- DKK1 (dickkopf Wnt signaling pathway inhibitor 1)
- DTL (denticleless E3 ubiquitin protein ligase adapter)
- EFHD2 (EF-hand domain family member D2)
- FABP5 (fatty acid binding protein 5)
- FHOD3 (formin homology 2 domain containing 3)
- FOSL1 (FOS like 1, AP-1 transcription factor subunit)
- GINS2 (GINS complex subunit 2)
- HMGB2 (high mobility group box 2)
- HNRNPH3 (heterogeneous nuclear ribonucleoprotein H3)
- IFI16 (interferon gamma inducible protein 16)
- IGFBP4 (insulin like growth factor binding protein 4)
- IGFBP7 (insulin like growth factor binding protein 7)
- IPO5 (importin 5)
- JUN (Jun proto-oncogene, AP-1 transcription factor subunit)
- KIF15 (kinesin family member 15)
- KIF4A (kinesin family member 4A)
- LMNB1 (lamin B1)
- LPXN (leupaxin)
- MAD2L1 (mitotic arrest deficient 2 like 1)
- MBNL1 (muscleblind like splicing regulator 1)
- MCM4 (minichromosome maintenance complex component 4)
- MET (MET proto-oncogene, receptor tyrosine kinase)
- MTHFD1 (methylenetetrahydrofolate dehydrogenase, cyclohydrolase and formyltetrahydrofolate synthetase 1)
- MYB (MYB proto-oncogene, transcription factor)
- MYBL1 (MYB proto-oncogene like 1)
- NAP1L1 (nucleosome assembly protein 1 like 1)
- NAV3 (neuron navigator 3)
- NEFL (neurofilament light chain)
- NIBAN1 (niban apoptosis regulator 1)
- NT5E (5'-nucleotidase ecto)
- NUSAP1 (nucleolar and spindle associated protein 1)
- PCLAF (PCNA clamp associated factor)
- PFAS (phosphoribosylformylglycinamidine synthase)
- PLAT (plasminogen activator, tissue type)
- PODXL (podocalyxin like)
- POLE2 (DNA polymerase epsilon 2, accessory subunit)
- POLR1G (RNA polymerase I subunit G)
- PRKCA (protein kinase C alpha)
- RAD51AP1 (RAD51 associated protein 1)
- RFC3 (replication factor C subunit 3)
- RHOBTB3 (Rho related BTB domain containing 3)
- RRM2 (ribonucleotide reductase regulatory subunit M2)
- RRS1 (regulator of ribosome synthesis 1)
- SHCBP1 (SHC binding and spindle associated 1)
- SMC4 (structural maintenance of chromosomes 4)
- SORBS2 (sorbin and SH3 domain containing 2)
- SPATS2L (spermatogenesis associated serine rich 2 like)
- SPDL1 (spindle apparatus coiled-coil protein 1)
- SPRY2 (sprouty RTK signaling antagonist 2)
- STEAP3 (STEAP3 metalloreductase)
- SUV39H1 (SUV39H1 histone lysine methyltransferase)
- TCERG1 (transcription elongation regulator 1)
- TCN1 (transcobalamin 1)
- TMPO (thymopoietin)
- TOP2A (DNA topoisomerase II alpha)
- TPX2 (TPX2 microtubule nucleation factor)
- TYMS (thymidylate synthetase)
- UBE2C (ubiquitin conjugating enzyme E2 C)
- YKT6 (YKT6 vesicular SNARE protein)
- ZWINT (ZW10 interacting kinetochore protein)
